ZNF875
Homo sapiens, CM4AI KOLF21J CRISPRi Gene Perturbation Atlas, Harmonizome

Up-regulated genes (244):
IRAG2, SMR3B, GNG5B, FSTL5, DRD4, MS4A4A, GDF15, CALHM5, MS4A18, MROH5, NAA16, ALOX5AP, NUTM2B, SEC61A2, ILF3, ATOH8, C1QTNF9, FAM181B, PYGL, TRARG1, NCR3, KCNJ11, SEC14L3, RNF150, ARMCX6,
SIGLECL1, GLT1D1, DLX2, GPAT2, CLEC4G, C16orf82, VPS35L, H2BC3, GPD1L, RLN3, PAGE4, PLAG1, FOXO3, C8orf89, TMEM67, ACY3, NUPR1, NAPSA, CETP, BEST3, SLC15A5, DNAAF1, NUP42, USP53, C6orf118,
KRABD1, SYNE3, WNT7B, DMPK, RBM12B, GNAT3, SEMA3F, ACCSL, PSD3, IL1B, PADI6, CASQ2, RRM2B, CALCA, PHOX2A, MAB21L4, BCL6, CHRDL2, UQCR11, KHDC1L, SLC15A1, EGR3, IFNL4, NOL6, OLFM3,
ADH1A, RSAD2, SPMAP1, ELOA2, ABHD17B, ADGRE1, CHI3L2, TM4SF4, DEFB135, DYTN, PRDX2, MCCD1, CAMP, FGF21, PCP2, STING1, PIGBOS1, UBQLN4, LRRC43, HDAC1, SDR9C7, PHC3, MRLN, CD300LF, GAL3ST1,
IFIT1B, AVP, GBA3, CCDC190, MYO7B, LAMC2, CD28, GLYAT, OR11A1, OLAH, EOMES, GPR156, PRRX1, SLC39A13, CHRND, NFU1, OSBPL9, TMEM108, RNF113B, LIPF, MORC4, GOLGA6D, VMO1, EVI5, ALDH3A1,
CYP21A2, RGS2, BARHL1, HBZ, DMBX1, MAP3K7CL, APOBEC4, ITGAX, P2RY11, TCEA3, HDC, EFR3B, SPMIP1, FMNL3, LY6H, SERPINB2, WEE2, SVIP, SLC6A5, FCN1, ATF6B, MATN3, HS6ST1, MAML1, OR2A12,
KCNJ1, CALML5, SETD1A, TEKTL1, DNAL1, C5orf46, CLIP3, MSLN, CALHM1, IL22RA1, IL17REL, ZNF740, BANF2, ASIC4, S100A12, OR10G3, TAS2R43, CCN5, PDCD6IP, SERPINA11, CMA1, SLC22A10, UTS2, MMRN1, SETD2,
PIWIL3, RAX, APLNR, MLNR, SCRT1, CASP4, PMCH, TBC1D28, CFAP299, GJA3, PLEKHA7, ZNF132, TMEM127, AQP7, FUT6, CDK17, CXorf58, COX6A2, SPDYE11, C2orf66, COMP, DMRTC1, CTSW, INHBB, IZUMO1,
STOML1, CALML6, ARMH2, ELSPBP1, DDB1, DRC7, PEX39, TBC1D3I, TACR2, IRX1, C19orf67, PPIE, AASDH, GCNT3, MTNR1B, MYO1G, OPRM1, FNDC8, TMEM212, DIO3, ITGB2, LRRC69, PGLYRP2, LRIT2, IRF4,
PROSER3, LTB4R2, CDC20B, TRPM5, OVOL1, SRPX2, DBH, MTFR1L, ECM1, OPN1LW, EIF2AK1, SIN3A, PKNOX2, OR5A2, NANOS3, CD3D, TNFRSF14, TMEM176B, OLIG1
